CPC006 MCF7 6H-BRD-K15563106-177.6
Homo sapiens, Enrichr library LINCS L1000 Chem Pert

Set type: genes differentially expressed after treatment with a drug or compound
Resource: https://clue.io/

Up-regulated or higher (99):
- ACACA (acetyl-CoA carboxylase alpha)
- ADCY9 (adenylate cyclase 9)
- ADCYAP1 (adenylate cyclase activating polypeptide 1)
- ADH5 (alcohol dehydrogenase 5 (class III), chi polypeptide)
- ADRB3 (adrenoceptor beta 3)
- ALG8 (ALG8 alpha-1,3-glucosyltransferase)
- ALOX5AP (arachidonate 5-lipoxygenase activating protein)
- ALPG (alkaline phosphatase, germ cell)
- ANGPT2 (angiopoietin 2)
- ASPH (aspartate beta-hydroxylase)
- ASRGL1 (asparaginase and isoaspartyl peptidase 1)
- ASS1 (argininosuccinate synthase 1)
- ATP9A (ATPase phospholipid transporting 9A)
- ATXN10 (ataxin 10)
- AVEN (apoptosis and caspase activation inhibitor)
- BCKDK (branched chain keto acid dehydrogenase kinase)
- BCL10 (BCL10 immune signaling adaptor)
- BCL7C (BAF chromatin remodeling complex subunit BCL7C)
- BTRC (beta-transducin repeat containing E3 ubiquitin protein ligase)
- C11orf71 (chromosome 11 open reading frame 71)
- C14orf93 (chromosome 14 open reading frame 93)
- C1orf116 (chromosome 1 open reading frame 116)
- C6orf47 (chromosome 6 open reading frame 47)
- C8orf33 (chromosome 8 open reading frame 33)
- CAPN10 (calpain 10)
- CAV2 (caveolin 2)
- CAV3 (caveolin 3)
- CBLB (Cbl proto-oncogene B)
- CCDC59 (coiled-coil domain containing 59)
- CCL18 (C-C motif chemokine ligand 18)
- CCND2 (cyclin D2)
- CCR1 (C-C motif chemokine receptor 1)
- CD40 (CD40 molecule)
- CD47 (CD47 molecule)
- CEP68 (centrosomal protein 68)
- CEP76 (centrosomal protein 76)
- CFH (complement factor H)
- CHD8 (chromodomain helicase DNA binding protein 8)
- CLU (clusterin)
- CR2 (complement C3d receptor 2)
- CTBP2 (C-terminal binding protein 2)
- DECR2 (2,4-dienoyl-CoA reductase 2)
- DHX38 (DEAH-box helicase 38)
- DICER1 (dicer 1, ribonuclease III)
- DOCK9 (dedicator of cytokinesis 9)
- DR1 (down-regulator of transcription 1)
- DYRK2 (dual specificity tyrosine phosphorylation regulated kinase 2)
- EDA (ectodysplasin A)
- EI24 (EI24 autophagy associated transmembrane protein)
- EIF1AX (eukaryotic translation initiation factor 1A X-linked)
- ELAVL4 (ELAV like RNA binding protein 4)
- ENSA (endosulfine alpha)
- GAPDH (glyceraldehyde-3-phosphate dehydrogenase)
- GRM5 (glutamate metabotropic receptor 5)
- H2BC4 (H2B clustered histone 4)
- HACD3 (3-hydroxyacyl-CoA dehydratase 3)
- HNRNPA3 (heterogeneous nuclear ribonucleoprotein A3)
- IFT81 (intraflagellar transport 81)
- INKA2 (inka box actin regulator 2)
- JPT2 (Jupiter microtubule associated homolog 2)
- JUN (Jun proto-oncogene, AP-1 transcription factor subunit)
- KHSRP (KH-type splicing regulatory protein)
- KRIT1 (KRIT1 ankyrin repeat containing)
- LAMB4 (laminin subunit beta 4)
- LHCGR (luteinizing hormone/choriogonadotropin receptor)
- MIA2 (MIA SH3 domain ER export factor 2)
- MNAT1 (MNAT1 component of CDK activating kinase)
- MRFAP1L1 (Morf4 family associated protein 1 like 1)
- MTMR1 (myotubularin related protein 1)
- NPHP4 (nephrocystin 4)
- NPRL3 (NPR3 like, GATOR1 complex subunit)
- NRF1 (nuclear respiratory factor 1)
- ODR4 (odr-4 GPCR localization factor homolog)
- OPRM1 (opioid receptor mu 1)
- P4HA2 (prolyl 4-hydroxylase subunit alpha 2)
- PAX4 (paired box 4)
- PNP (purine nucleoside phosphorylase)
- PPP1R10 (protein phosphatase 1 regulatory subunit 10)
- PRCP (prolylcarboxypeptidase)
- PTPN22 (protein tyrosine phosphatase non-receptor type 22)
- PTPRC (protein tyrosine phosphatase receptor type C)
- PURA (purine rich element binding protein A)
- RAD50 (RAD50 double strand break repair protein)
- RREB1 (ras responsive element binding protein 1)
- RRP1B (ribosomal RNA processing 1B)
- SEC23A (SEC23 homolog A, COPII component)
- SLC26A1 (solute carrier family 26 member 1)
- SMNDC1 (survival motor neuron domain containing 1)
- SOS2 (SOS Ras/Rho guanine nucleotide exchange factor 2)
- SYK (spleen associated tyrosine kinase)
- SZRD1 (SUZ RNA binding domain containing 1)
- TAF1A (TATA-box binding protein associated factor, RNA polymerase I subunit A)
- TCF12 (transcription factor 12)
- TMT1A (thiol methyltransferase 1A)
- TNPO2 (transportin 2)
- UTP14A (UTP14A small subunit processome component)
- ZNF132 (zinc finger protein 132)
- ZNF821 (zinc finger protein 821)
- ZXDB (zinc finger X-linked duplicated B)

Down-regulated or lower (76):
DTNB, ATXN7L1, GAL, HELZ, FH, DMAC2L, GABRR2, CSNK1A1, CRISP3, PKLR, AQP3, EGFR, HSPH1, SIKE1, ADAMTS8, KIF14, NOSIP, CTSE, MELK, GPATCH3, ADH7, GFPT1, LIPA, GPX7, COMMD4,
CYLD, APOOL, ZNF586, TFDP1, KLHL21, EED, ARL1, BABAM2, GSK3A, DSCC1, PSME2, MYO10, DAG1, STAT3, ITGB5, ATP8B4, TUBB6, TMEM97, SOX11, ICAM3, HROB, CGREF1, PCM1, ASGR1, ANO10,
ATP6V1D, ARMH3, CASC3, PLXNA1, ATP5MJ, ATP2C1, CNOT4, IPO13, DUSP1, OARD1, PTK2B, CCNA1, FPR3, ARG2, DENR, BSPRY, SPINK2, EGFL6, BTG3, RPN1, HNRNPDL, BACH1, COL18A1, ANGPTL2, PLSCR3,
FKBP4
